Organism: Homo sapiens
Source: Harmonizome dataset LINCS L1000 CMAP Signatures of Differentially Expressed Genes for Small Molecules
Set type: small molecule perturbation
Association: gene-small molecule associations by differential expression of gene following small molecule perturbation
Measurement: gene expression by L1000 assay

Increased expression (90):
1060P11.3, AFF1, AGR2, ALDH3A1, ANGPT1, ATP6V1G1, BAG3, BCHE, BID, CALB1, CARMIL1, CCNB1IP1, CDK19, CLEC3B, COL4A5, CRYAB, CST3, CYP4B1, DDC, DMAC2L, DNAJB1, DNAJB4, EIF4B, EPHX1, ERMP1,
F13A1, FAM53C, FXR1, GADD45B, GLUL, GRB14, GREB1, GSTA1, HMOX1, HSD11B1, HSP90B1, HSPA1A, HSPA6, HSPA8, HSPB1, HSPB8, HSPD1, HSPH1, KLHL24, MAOA, MAOB, ME1, MME, MSMB, MSMO1,
MYCN, MYL9, N4BP2L2, NEB, NEBL, NPR3, NUDT9, P4HA2, PBX1, PCDH9, PDCD4, PDZD8, PEG3, PIK3R3, PLCB4, PROM1, PTGER3, RABGAP1, RCN1, RGS2, SAT1, SEC31A, SELENOP, SERPINH1, SGCB,
SLC11A2, SLC7A7, SNHG32, SOX2, SYT1, TARP, TFDP2, THBS4, TIMP3, TNNC1, TNS1, TSPYL5, UCP2, VDAC1, XBP1

Decreased expression (112):
MYOF, FXYD5, RRM2, CCL2, PRKCA, PLAU, IER3, PLAT, ZFP36L1, MT2A, S100A6, CARD10, EMP1, OLFM4, PTGER4, ALDH1A3, ID3, RAB27A, EPHB2, CDC45, IER2, ITGA6, DNMT1, MCM4, CD69,
CDC7, MET, IGFBP3, TUBA4A, GNG11, PRKD3, EFHD2, DHFR, DTL, IGL, LGALS1, TFDP1, TM4SF1, LIG1, MCM5, OSBPL10, PNMA2, RAB31, TCFL5, TNC, ALOX5, CDC6, COTL1, SOX9, ZCCHC24,
CDKN1A, UBR7, JUN, PDE4A, EPHA2, PRIM1, KCTD12, MCM6, HELLS, RAP1GAP, CCNE2, TK1, RRM1, ARL4C, S100A10, PHLDA2, CXCL14, CKLF, FEN1, CENPU, GINS2, PLK2, EZH2, MCM3, RPA3,
EXT1, IGKC, CDK2, ELK3, CD9, CDK14, CD24, SPON1, PCNA, L1CAM, ASF1B, SH2B3, CTNNAL1, BHLHE40, EGFR, POLE2, MMP7, RPS6KA1, CDC25A, ID2, LTF, IFI16, GNG12, MCM10, DUSP6,
AKAP12, FOSL1, CDCA4, CDT1, BRCA1, ID1, HNMT, GABRE, EDNRA, TRMT5, KLF4, MYC

Set: BRD-K65182930_NVP-AUY922_HCC515_24_h_0.04_um
